# BRD-K51791390_-666_A375_6.0_h_10.0_um

Organism: Homo sapiens
Source: Harmonizome dataset LINCS L1000 CMAP Signatures of Differentially Expressed Genes for Small Molecules
Set type: small molecule perturbation
Association: gene-small molecule associations by differential expression of gene following small molecule perturbation
Measurement: gene expression by L1000 assay

Increased expression (25):
- 1060P11.3
- ADIRF (adipogenesis regulatory factor)
- CBLB (Cbl proto-oncogene B)
- CD24 (CD24 molecule)
- CDKN1A (cyclin dependent kinase inhibitor 1A)
- CRABP2 (cellular retinoic acid binding protein 2)
- CRISPLD2 (cysteine rich secretory protein LCCL domain containing 2)
- DDIT4 (DNA damage inducible transcript 4)
- EIF5A (eukaryotic translation initiation factor 5A)
- HMOX1 (heme oxygenase 1)
- HSP90AB1 (heat shock protein 90 alpha family class B member 1)
- HSPA6 (heat shock protein family A (Hsp70) member 6)
- IER3 (immediate early response 3)
- IGFBP3 (insulin like growth factor binding protein 3)
- IL1B (interleukin 1 beta)
- JCHAIN (joining chain of multimeric IgA and IgM)
- KRT19 (keratin 19)
- MT1M (metallothionein 1M)
- PDGFRA (platelet derived growth factor receptor alpha)
- PLIN2 (perilipin 2)
- PPP1R3C (protein phosphatase 1 regulatory subunit 3C)
- SMAD3 (SMAD family member 3)
- TPD52L1 (TPD52 like 1)
- VEGFA (vascular endothelial growth factor A)
- XIST (X inactive specific transcript)

Decreased expression (15):
- ACSL1 (acyl-CoA synthetase long chain family member 1)
- ASS1 (argininosuccinate synthase 1)
- CCND1 (cyclin D1)
- COL5A2 (collagen type V alpha 2 chain)
- DDX3Y (DEAD-box helicase 3 Y-linked)
- EIF1AY (eukaryotic translation initiation factor 1A Y-linked)
- GOLGA8A (golgin A8 family member A)
- GOLM1 (golgi membrane protein 1)
- JADE2 (jade family PHD finger 2)
- KLHL21 (kelch like family member 21)
- LTF (lactotransferrin)
- RRS1 (regulator of ribosome synthesis 1)
- S100A9 (S100 calcium binding protein A9)
- SKP2 (S-phase kinase associated protein 2)
- TRPM4 (transient receptor potential cation channel subfamily M member 4)
